Organism: Homo sapiens
Source: BioGRID ORCS
Library: CRISPRn targeted library (Ginsburg, 2021) (CRISPRn, knockout, Cas9)
Format: Pool, phenotype screen
Genes scored: 1752
Analysis: MaGeCK
Hit criterion: Score.2 (FDR) < 0.05 OR Score.4 (FDR) < 0.05
Study: Emmer BT (2021), PMID 33513160

Hits (47):
- LDLR (low density lipoprotein receptor): MAGeCK neg score 1.04e-29
- SCAP (SREBF chaperone): MAGeCK neg score 1.14e-16
- TAF2 (TATA-box binding protein associated factor 2): MAGeCK neg score 6.37e-16
- PROX1 (prospero homeobox 1): MAGeCK neg score 7.72e-15
- HNF4A (hepatocyte nuclear factor 4 alpha): MAGeCK neg score 3.29e-14
- TAF8 (TATA-box binding protein associated factor 8): MAGeCK neg score 4.14e-14
- MBTPS1 (membrane bound transcription factor peptidase, site 1): MAGeCK neg score 6.39e-10
- MIR6886 (microRNA 6886): MAGeCK neg score 6.48e-10
- DYRK1A (dual specificity tyrosine phosphorylation regulated kinase 1A): MAGeCK neg score 2.04e-09
- CEBPA (CCAAT enhancer binding protein alpha): MAGeCK neg score 3.26e-09
- GET1 (guided entry of tail-anchored proteins factor 1): MAGeCK neg score 2.18e-08
- TMEM165 (transmembrane protein 165): MAGeCK neg score 9.73e-08
- CABIN1 (calcineurin binding protein 1): MAGeCK neg score 1.32e-07
- MESD (mesoderm development LRP chaperone): MAGeCK neg score 1.52e-07
- TAF7 (TATA-box binding protein associated factor 7): MAGeCK neg score 3.16e-07
- CHD7 (chromodomain helicase DNA binding protein 7): MAGeCK neg score 1.67e-06
- TAF1 (TATA-box binding protein associated factor 1): MAGeCK neg score 1.71e-06
- STAG2 (STAG2 cohesin complex component): MAGeCK neg score 2.06e-06
- ATP13A1 (ATPase 13A1): MAGeCK neg score 3.98e-06
- SUMO2 (small ubiquitin like modifier 2): MAGeCK neg score 5.7e-06
- ELOF1 (elongation factor 1): MAGeCK neg score 7.68e-06
- CDC73 (cell division cycle 73): MAGeCK neg score 1.24e-05
- MBTPS2 (membrane bound transcription factor peptidase, site 2): MAGeCK neg score 2.03e-05
- RABIF (RAB interacting factor): MAGeCK neg score 3.41e-05
- CHMP1A (charged multivesicular body protein 1A): MAGeCK neg score 5.31e-05
- CFAP298 (cilia and flagella associated protein 298): MAGeCK neg score 5.97e-05
- RAB5C (RAB5C, member RAS oncogene family): MAGeCK neg score 0.489
- PIK3C3 (phosphatidylinositol 3-kinase catalytic subunit type 3): MAGeCK neg score 0.623
- VPS35L (VPS35 endosomal protein sorting factor like): MAGeCK neg score 0.93
- PDCD10 (programmed cell death 10): MAGeCK neg score 0.952
- GAGE12B (G antigen 12B): MAGeCK neg score 0.956
- HDAC3 (histone deacetylase 3): MAGeCK neg score 0.985
- ACTR3 (actin related protein 3): MAGeCK neg score 0.992
- GAGE1 (G antigen 1): MAGeCK neg score 0.994
- COMMD3 (COMM domain containing 3): MAGeCK neg score 0.995
- ARPC4 (actin related protein 2/3 complex subunit 4): MAGeCK neg score 0.998
- VPS33A (VPS33A core subunit of CORVET and HOPS complexes): MAGeCK neg score 1
- NonTargeting_Human_0506: MAGeCK neg score 1
- CCDC22 (CCC complex scaffolding subunit CCDC22): MAGeCK neg score 1
- IRF2BP2 (interferon regulatory factor 2 binding protein 2): MAGeCK neg score 1
- SCARB1 (scavenger receptor class B member 1): MAGeCK neg score 1
- CDIPT (CDP-diacylglycerol--inositol 3-phosphatidyltransferase): MAGeCK neg score 1
- CHP1 (calcineurin like EF-hand protein 1): MAGeCK neg score 1
- AP2M1 (adaptor related protein complex 2 subunit mu 1): MAGeCK neg score 1
- CAB39 (calcium binding protein 39): MAGeCK neg score 1
- STK40 (serine/threonine kinase 40): MAGeCK neg score 1
- MYLIP (myosin regulatory light chain interacting protein): MAGeCK neg score 1

Screen: Regulation of surface expression of LDLR in HuH-7
Genes with a significant negative score show decreased surface expression of LDLR upon KO, genes with a significant positive score show increased surface expression of LDLR upon KO
Cells: HuH-7 (Hepatoma Cell Line)
Setup: Timecourse, 14 Days
Phenotype: protein/peptide distribution
